Organism: Homo sapiens
Source: Enrichr library LINCS L1000 Chem Pert Consensus Sigs
Set type: genes differentially expressed after treatment with a drug or compound
Resource: https://maayanlab.cloud/sigcom-lincs/#/Download

Up-regulated or higher (247):
ABCC5, PSAP, SLC2A5, ADAM28, STAM, HNRNPA0, HMOX1, GGH, CTSZ, CX3CR1, S100A12, TAL1, LBH, HDGF, SVIL, FOXA2, ABLIM1, GCLM, MNDA, CD2, DHRS3, BAG2, S100P, EMP3, CALM3,
S100A9, ABCC2, GPX2, TXNRD1, RELB, NR0B1, S100A7, UGDH, BLVRB, PNMA1, HP, TPM4, CDC42SE1, AKR1C2, EPHB2, ID3, ABCC3, CIAO3, MYO5C, GLIPR1, CD59, KRT81, EMX2, MSX1, CXCL8,
GPRC5A, TMPRSS11D, PSMB8, SRC, PHYH, ZNF423, MMP7, WSB2, NAMPT, THBD, UTP14A, ZBTB38, HMBS, HACD1, TALDO1, HLA-DQA1, TPBG, ABHD4, CST3, TRAPPC3, ID1, YBX3, ABCB6, SLC1A3, SERPINA3,
AGT, LY6D, NOTCH3, SERPINB1, TP53I3, LTA4H, LMNB1, ALDH1A1, DLG5, SELL, ZNF395, ALDH3A2, MS4A6A, LMO4, CPOX, ALDH3A1, GPC3, CSTA, AKR1B10, ADA2, LTBP1, NR3C1, CSGALNACT1, STEAP1, DLD,
IFRD2, PF4, CYBB, GALNT10, F3, RAD23B, TRIM16, LAMA3, CD14, RAB32, ACP6, TFPI, CKAP4, UFC1, LTF, PODXL, STEAP3, OIP5, LGALS3, CA12, LRRC23, DRC9, S100A3, OPN3, AKR1C3,
PTBP3, RGCC, TMOD1, TPD52L1, ALDH5A1, MED6, S100A10, AHSP, LCN2, IL7R, CYFIP1, P4HTM, NEBL, UBE2H, ZIC1, KRT7, G6PD, SPTBN1, DLGAP5, PLAC8, TSC22D1, SATB2, RIOK3, CYP1B1, PLBD1,
SRP72, NMI, TKT, EPB42, APOBEC3B, WASF2, FPR1, PRKCA, ANXA1, RAD23A, CDC42, WFDC2, TDO2, TPGS2, CA2, LEF1, GFAP, FCER1A, PLAGL2, ANXA6, ATP2B1, KYNU, GLUL, SPRR3, CCNB1,
CEMIP, SLC7A11, LRRFIP1, PPOX, DENND2D, RFC2, ALDH3B1, CES1, HSPA1A, SLPI, PIR, UBE2E3, SIAH2, RPIA, NQO1, MET, DLST, R3HDM4, RIN3, PCDH9, HTATIP2, GPER1, UCHL1, CBR3, EIF5,
FYB1, TBC1D8, SLC7A5, AKR1C1, MAP2K6, ALAS2, MAP7, AGR2, DMTN, FTH1, PTGES, CLU, AP1S2, CDA, SLC22A4, CAV2, PRDX2, PI3, RARRES1, FCN1, CHP1, RDX, BAG3, SLC4A1, TGFBI,
RNASET2, GSR, SLN, KIF14, POPDC3, E2F2, PGD, MAFB, ADD2, CAPRIN1, TNFRSF21, MLF1, PTP4A1, SLCO1B3, SET, GCLC, LPL, CBR1, DKK1, CD52, TGM2, ME1

Down-regulated or lower (246):
ACADVL, ACSL1, ACTA2, ACTG2, ADGRL2, ADIRF, AEBP1, AGTR1, AKAP12, AKR7A3, ALDH9A1, ALG13, AMDHD2, AMIGO2, ANK2, AOX1, APOD, ARG2, ARHGAP29, ARHGAP6, ARHGEF7, ARID4B, ARMCX1, ASS1, ATP8B1,
BCHE, BEX1, BLNK, C2CD5, C7, CALD1, CAPN3, CBS, CCL5, CCN3, CCNA1, CD40, CEACAM1, CEBPA, CELSR1, CHGA, CHN2, CHSY1, COBLL1, COL10A1, COL11A1, COL14A1, COL16A1, COL17A1, COL4A3,
COL8A1, COLEC11, COMP, CTSC, CTSD, CTSV, CXADR, CXCL12, CXCL14, CXCL9, DCN, DCT, DCXR, DDR2, DDX3Y, DEGS1, DHCR24, DHRS2, DKK3, DNAJA3, DOCK9, DPP4, DSP, EGR3, EIF1AY,
ELOVL4, EPS8L1, EXT1, FABP5, FBLN1, FRMD4B, FXYD6, GABRP, GAS1, GDF15, GJA1, GOLGA8A, GOLGA8H, GPNMB, GPR137B, GREM1, GSPT2, HIP1R, HMG20B, HOXC10, HOXC6, HSD17B1, HTRA1, INPP5F, IPO13,
ISL1, ISYNA1, JAG2, JAM3, JCHAIN, KCNJ16, KDM5D, KIAA0753, KRT20, KRT23, LAMB1, LAMP5, LGALS1, LGALS3BP, LGALS4, LIMA1, LRRC15, LRRC17, LUM, MAB21L2, MAGEA3, MAGEA6, MAGED1, MATN2, MEIS2,
MICAL1, MMP1, MMP11, MT1E, MT1G, MXRA7, MYH11, MYLK, MYO1D, NANOG, NEFM, NID2, NOTCH1, NOX4, NPDC1, NPY1R, NUP85, NUPR1, NVL, NXN, OGN, OLFM4, OSBPL10, P2RX5, P4HB,
PAPSS2, PBX3, PCLO, PCNA, PDE1A, PDE2A, PDE9A, PDGFRA, PDGFRL, PDLIM2, PEG10, PEG3, PFKL, PIK3CD, PJA1, PLAT, PLAU, PLS3, PLXNC1, PNKP, PNMA8A, PPFIBP1, PPP1R13B, PRKAR2B, PRKD1,
PRRG1, PRSS12, PTCH1, PTGER2, PYCARD, QPCT, RAB2A, RAB38, RABAC1, RABEP2, RFTN1, RGS1, RGS13, RGS16, RGS5, RNF128, RNF144A, RPS4Y1, RTN2, RUNX3, SCGB1D2, SCGB2A1, SCGB2A2, SCNN1A, SCUBE2,
SDC3, SFRP1, SFRP4, SGCE, SLC1A4, SLC38A10, SLC39A14, SLC3A1, SMTN, SOBP, SPARC, SPOCK1, SRPX, SSPN, ST3GAL5, ST6GALNAC5, STK10, SUGCT, SUPV3L1, TAC1, TAGLN, TBX3, TCF21, TCTA, TFF3,
TFPI2, THBS2, TMT1A, TNFSF4, TOX3, TPD52, TPM2, TSPAN12, TSPAN13, TXNIP, USP9Y, VAMP1, VCAM1, VIM, WASF1, WASL, WSB1, XPNPEP1, XYLT1, ZNF587, ZNF83

Set: Etacrynic-Acid
